terguride-3082
Homo sapiens, Harmonizome dataset CMAP Signatures of Differentially Expressed Genes for Small Molecules

Set type: small molecule perturbation
Association: gene-small molecule associations by differential expression of gene following small molecule perturbation
Measurement: gene expression by microarray

Increased expression (97):
- CALCRL (calcitonin receptor like receptor)
- NR2F2 (nuclear receptor subfamily 2 group F member 2)
- ARMC9 (armadillo repeat containing 9)
- KCNQ3 (potassium voltage-gated channel subfamily Q member 3)
- HEXIM1 (HEXIM P-TEFb complex subunit 1)
- SIN3B (SIN3 transcription regulator family member B)
- NEBL (nebulette)
- CLIP2 (CAP-Gly domain containing linker protein 2)
- USP53 (ubiquitin specific peptidase 53)
- CNNM2 (cyclin and CBS domain divalent metal cation transport mediator 2)
- AJAP1 (adherens junctions associated protein 1)
- COL15A1 (collagen type XV alpha 1 chain)
- GPR107 (G protein-coupled receptor 107)
- GABBR2 (gamma-aminobutyric acid type B receptor subunit 2)
- CACNB4 (calcium voltage-gated channel auxiliary subunit beta 4)
- BPI (bactericidal permeability increasing protein)
- SOCS2 (suppressor of cytokine signaling 2)
- POU2F2 (POU class 2 homeobox 2)
- DEPTOR (DEP domain containing MTOR interacting protein)
- KRT81 (keratin 81)
- GLRX3 (glutaredoxin 3)
- CPT1A (carnitine palmitoyltransferase 1A)
- ABCG1 (ATP binding cassette subfamily G member 1)
- PLD2 (phospholipase D2)
- FAS (Fas cell surface death receptor)
- BMP1 (bone morphogenetic protein 1)
- PPP2R5B (protein phosphatase 2 regulatory subunit B'beta)
- MCM3AP (minichromosome maintenance complex component 3 associated protein)
- STS (steroid sulfatase)
- SLC34A1 (solute carrier family 34 member 1)
- ZFHX4 (zinc finger homeobox 4)
- GUCY1A2 (guanylate cyclase 1 soluble subunit alpha 2)
- PLA2G4C (phospholipase A2 group IVC)
- DKFZP434C153
- CBR3 (carbonyl reductase 3)
- KDM8 (lysine demethylase 8 (putative))
- ALOX5 (arachidonate 5-lipoxygenase)
- BRF1 (BRF1 general transcription factor IIIB subunit)
- CEMIP2 (cell migration inducing hyaluronidase 2)
- GOSR2 (golgi SNAP receptor complex member 2)
- ZSCAN18 (zinc finger and SCAN domain containing 18)
- MUC3A (mucin 3A, cell surface associated)
- CPB2 (carboxypeptidase B2)
- SDHB (succinate dehydrogenase complex iron sulfur subunit B)
- FER1L4 (fer-1 like family member 4 (pseudogene))
- CLCN7 (Cl-/H+ antiporter 7)
- KDM4C (lysine demethylase 4C)
- ITGB1BP2 (integrin subunit beta 1 binding protein 2)
- RUSC2 (RUN and SH3 domain containing 2)
- KPLCE (KPRP N-terminal and LCE C-terminal like protein)
- TLX2 (T cell leukemia homeobox 2)
- MARCKS (myristoylated alanine rich protein kinase C substrate)
- C11orf16 (chromosome 11 open reading frame 16)
- MUC5B (mucin 5B, oligomeric mucus/gel-forming)
- NRP1 (neuropilin 1)
- VCX2 (variable charge X-linked 2)
- CALML3 (calmodulin like 3)
- ARHGAP35 (Rho GTPase activating protein 35)
- GNB1L (G protein subunit beta 1 like)
- FOSL2 (FOS like 2, AP-1 transcription factor subunit)
- CHST4 (carbohydrate sulfotransferase 4)
- RRBP1 (ribosome binding protein 1)
- PRSS8 (serine protease 8)
- YWHAH-AS1 (YWHAH antisense RNA 1)
- CEBPD (CCAAT enhancer binding protein delta)
- BARX1 (BARX homeobox 1)
- SYNDIG1 (synapse differentiation inducing 1)
- SLC35D1 (solute carrier family 35 member D1)
- PFKFB4 (6-phosphofructo-2-kinase/fructose-2,6-biphosphatase 4)
- AKAP4 (A-kinase anchoring protein 4)
- ZNF518A (zinc finger protein 518A)
- ARHGAP26 (Rho GTPase activating protein 26)
- EPS8L1 (EPS8 signaling adaptor L1)
- ABHD2 (abhydrolase domain containing 2, acylglycerol lipase)
- CSPG4 (chondroitin sulfate proteoglycan 4)
- ACVR1B (activin A receptor type 1B)
- SYTL2 (synaptotagmin like 2)
- SOCS7 (suppressor of cytokine signaling 7)
- OMG (oligodendrocyte myelin glycoprotein)
- PRB3 (proline rich protein BstNI subfamily 3)
- EPHX1 (epoxide hydrolase 1)
- PTCRA (pre T cell antigen receptor alpha)
- GPC1 (glypican 1)
- PCLO (piccolo presynaptic cytomatrix protein)
- DAAM2 (dishevelled associated activator of morphogenesis 2)
- MMP1 (matrix metallopeptidase 1)
- TRPC6 (transient receptor potential cation channel subfamily C member 6)
- MAGEA5P (MAGE family member A5, pseudogene)
- ST8SIA3 (ST8 alpha-N-acetyl-neuraminide alpha-2,8-sialyltransferase 3)
- GSTA3 (glutathione S-transferase alpha 3)
- COL1A1 (collagen type I alpha 1 chain)
- STX5 (syntaxin 5)
- HNRNPA3P1 (heterogeneous nuclear ribonucleoprotein A3 pseudogene 1)
- GPR15 (G protein-coupled receptor 15)
- FAM149A (family with sequence similarity 149 member A)
- ICA1 (islet cell autoantigen 1)
- PPIL2 (peptidylprolyl isomerase like 2)

Decreased expression (99):
IPPK, PMFBP1, SIGLEC15, ZHX2, PLA2G2A, BAHD1, UBXN6, ITGA10, PDPR, LOXL3, NIPAL2, ENTPD6, SCN10A, ERN2, HRAS, INF2, FKBP9, MRAS, SRR, PITPNM1, ZNF862, SETD1A, GNG7, FBRS, NT5DC3,
HROB, ADTRP, A1CF, MKRN3, DUSP8, MED15, AP1B1, POMZP3, NCS1, KCNMB1, SLC8B1, AP1G2, SPI1, FGL1, CORT, EPHB6, ART1, THOC6, ST8SIA4, THAP10, MX2, RNF122, RNF25, CAMK4, SHPK,
ST7L, SOX12, PLPPR1, PYGB, ARRB1, ANXA2P3, SLC10A3, CDKL3, TNFRSF10D, GARRE1, BTNL3, NINJ2, ZNF280B, CPTP, STX1A, UNC93B1, RRAGB, PDGFD, COLQ, AEN, PARP16, TNFRSF13B, MCTP2, PPDPF, FAM135A,
TUBA3C, IFNAR1, SLITRK5, TUBG2, LTC4S, DNAJA4, TTC23, DENND5B, BTF3P12, ABCA7, CD70, CCDC85C, LSM14B, KLHL26, GABRB2, GSTA4, TPRA1, ALKBH1, SP140, CIDEC, FLRT1, H3C8, H2BC11, NACA2
